# Methyl aminolevulinate (hydrochloride)_NCI-H23

Organism: Homo sapiens
Source: Harmonizome dataset Tahoe Therapeutics Tahoe 100M Perturbation Atlas
Set type: drug perturbation
Association: gene-drug perturbation associations by differential expression of gene following drug perturbation
Measurement: gene expression by RNA-seq

Methyl aminolevulinate (hydrochloride) perturbation in NCI-H23 cell line (Tahoe Therapeutics)

Increased expression (100):
- AKAP12 (A-kinase anchoring protein 12)
- PABPC1 (poly(A) binding protein cytoplasmic 1)
- EEF2 (eukaryotic translation elongation factor 2)
- COPA (coat protein complex I subunit alpha)
- SMURF2 (SMAD specific E3 ubiquitin protein ligase 2)
- VMP1 (vacuole membrane protein 1)
- ITGB1 (integrin subunit beta 1)
- SRRM2 (serine/arginine repetitive matrix 2)
- CCNL1 (cyclin L1)
- KRT18 (keratin 18)
- MARCHF4 (membrane associated ring-CH-type finger 4)
- MYH9 (myosin heavy chain 9)
- UBAP2L (ubiquitin associated protein 2 like)
- HERC4 (HECT and RLD domain containing E3 ubiquitin protein ligase 4)
- SETD5 (SET domain containing 5)
- GBE1 (1,4-alpha-glucan branching enzyme 1)
- EIF4B (eukaryotic translation initiation factor 4B)
- STAT3 (signal transducer and activator of transcription 3)
- CEP250 (centrosomal protein 250)
- ANKRD36 (ankyrin repeat domain 36)
- XRCC5 (X-ray repair cross complementing 5)
- UBR4 (ubiquitin protein ligase E3 component n-recognin 4)
- SMAD3 (SMAD family member 3)
- POLR2A (RNA polymerase II subunit A)
- LUC7L2 (LUC7 like 2, pre-mRNA splicing factor)
- EML4 (EMAP like 4)
- TPM3 (tropomyosin 3)
- ERRFI1 (ERBB receptor feedback inhibitor 1)
- PNN (pinin, desmosome associated protein)
- UBE2H (ubiquitin conjugating enzyme E2 H)
- KDM2A (lysine demethylase 2A)
- SNRNP200 (small nuclear ribonucleoprotein U5 subunit 200)
- KMT2A (lysine methyltransferase 2A)
- IQGAP3 (IQ motif containing GTPase activating protein 3)
- RAB7A (RAB7A, member RAS oncogene family)
- GNAI3 (G protein subunit alpha i3)
- KLF7 (KLF transcription factor 7)
- GON4L (gon-4 like)
- PTPRN2 (protein tyrosine phosphatase receptor type N2)
- PTMS (parathymosin)
- CRIM1 (cysteine rich transmembrane BMP regulator 1)
- YWHAE (tyrosine 3-monooxygenase/tryptophan 5-monooxygenase activation protein epsilon)
- CDC27 (cell division cycle 27)
- ATP2C1 (ATPase secretory pathway Ca2+ transporting 1)
- PPIL4 (peptidylprolyl isomerase like 4)
- MACF1 (microtubule actin crosslinking factor 1)
- RARS1 (arginyl-tRNA synthetase 1)
- DCAF8 (DDB1 and CUL4 associated factor 8)
- ANXA5 (annexin A5)
- KIAA1328 (KIAA1328)
- BIRC6 (baculoviral IAP repeat containing 6)
- TPM2 (tropomyosin 2)
- HNRNPC (heterogeneous nuclear ribonucleoprotein C)
- HIVEP2 (HIVEP zinc finger 2)
- ARF4 (ARF GTPase 4)
- SREBF2 (sterol regulatory element binding transcription factor 2)
- MAP3K14 (mitogen-activated protein kinase kinase kinase 14)
- TXNRD1 (thioredoxin reductase 1)
- NCOR2 (nuclear receptor corepressor 2)
- PCMT1 (protein-L-isoaspartate (D-aspartate) O-methyltransferase)
- ARID1A (AT-rich interaction domain 1A)
- SPAG5 (sperm associated antigen 5)
- RERE (arginine-glutamic acid dipeptide repeats)
- CASC3 (CASC3 exon junction complex subunit)
- PTPN12 (protein tyrosine phosphatase non-receptor type 12)
- GATAD2B (GATA zinc finger domain containing 2B)
- PLS3 (plastin 3)
- WASF2 (WASP family member 2)
- ANKRD36B (ankyrin repeat domain 36B)
- COG5 (component of oligomeric golgi complex 5)
- TSR1 (TSR1 ribosome maturation factor)
- RBMX (RNA binding motif protein X-linked)
- ATL2 (atlastin GTPase 2)
- TAF1 (TATA-box binding protein associated factor 1)
- SRRM1 (serine and arginine repetitive matrix 1)
- OGT (O-linked N-acetylglucosamine (GlcNAc) transferase)
- MLLT10 (MLLT10 histone lysine methyltransferase DOT1L cofactor)
- PTEN (phosphatase and tensin homolog)
- CAMTA1 (calmodulin binding transcription activator 1)
- ATXN2 (ataxin 2)
- FDPS (farnesyl diphosphate synthase)
- AKAP9 (A-kinase anchoring protein 9)
- FTH1 (ferritin heavy chain 1)
- ASH1L (ASH1 like histone lysine methyltransferase)
- RACGAP1 (Rac GTPase activating protein 1)
- GLG1 (golgi glycoprotein 1)
- RNF145 (ring finger protein 145)
- NUP58 (nucleoporin 58)
- MIS18BP1 (MIS18 binding protein 1)
- PGK1 (phosphoglycerate kinase 1)
- RHOA (ras homolog family member A)
- ZYX (zyxin)
- PRPF8 (pre-mRNA processing factor 8)
- CLIC4 (CLIC family member 4)
- MSI2 (musashi RNA binding protein 2)
- GNB1 (G protein subunit beta 1)
- SEC31A (SEC31 homolog A, COPII component)
- PIP5K1A (phosphatidylinositol-4-phosphate 5-kinase type 1 alpha)
- PSMA5 (proteasome 20S subunit alpha 5)
- ADAM9 (ADAM metallopeptidase domain 9)

Decreased expression (100):
- TFPI2 (tissue factor pathway inhibitor 2)
- GAPDH (glyceraldehyde-3-phosphate dehydrogenase)
- YBX3 (Y-box binding protein 3)
- NIPBL (NIPBL cohesin loading factor)
- IGF1R (insulin like growth factor 1 receptor)
- HNRNPA2B1 (heterogeneous nuclear ribonucleoprotein A2/B1)
- RPL38 (ribosomal protein L38)
- TM4SF1 (transmembrane 4 L six family member 1)
- TMSB10 (thymosin beta 10)
- ACTG1 (actin gamma 1)
- RPS2 (ribosomal protein S2)
- EIF2AK2 (eukaryotic translation initiation factor 2 alpha kinase 2)
- HSPA5 (heat shock protein family A (Hsp70) member 5)
- RPS8 (ribosomal protein S8)
- HSP90B1 (heat shock protein 90 beta family member 1)
- EIF4G2 (eukaryotic translation initiation factor 4 gamma 2)
- CALM2 (calmodulin 2)
- RPL37 (ribosomal protein L37)
- DNAJA1 (DnaJ heat shock protein family (Hsp40) member A1)
- CCND2 (cyclin D2)
- RIMS2 (regulating synaptic membrane exocytosis 2)
- NPM1 (nucleophosmin 1)
- RPL12 (ribosomal protein L12)
- WNK1 (WNK lysine deficient protein kinase 1)
- PDE4D (phosphodiesterase 4D)
- MDGA2 (MAM domain containing glycosylphosphatidylinositol anchor 2)
- DNAH14 (dynein axonemal heavy chain 14)
- ITPR2 (inositol 1,4,5-trisphosphate receptor type 2)
- ZFAND3 (zinc finger AN1-type containing 3)
- RBM39 (RNA binding motif protein 39)
- RPL19 (ribosomal protein L19)
- RPLP0 (ribosomal protein lateral stalk subunit P0)
- NABP1 (nucleic acid binding protein 1)
- ITGA2 (integrin subunit alpha 2)
- YWHAZ (tyrosine 3-monooxygenase/tryptophan 5-monooxygenase activation protein zeta)
- RPS29 (ribosomal protein S29)
- RPS21 (ribosomal protein S21)
- SLC2A3 (solute carrier family 2 member 3)
- HSP90AA1 (heat shock protein 90 alpha family class A member 1)
- RPLP2 (ribosomal protein lateral stalk subunit P2)
- GPHN (gephyrin)
- SEPTIN7 (septin 7)
- RPLP1 (ribosomal protein lateral stalk subunit P1)
- MCL1 (MCL1 apoptosis regulator, BCL2 family member)
- GNAS (GNAS complex locus)
- HNRNPU (heterogeneous nuclear ribonucleoprotein U)
- RPL9 (ribosomal protein L9)
- EIF4G3 (eukaryotic translation initiation factor 4 gamma 3)
- SYNE2 (spectrin repeat containing nuclear envelope protein 2)
- RPS12 (ribosomal protein S12)
- SPIDR (scaffold protein involved in DNA repair)
- RPS24 (ribosomal protein S24)
- TEAD1 (TEA domain transcription factor 1)
- HNRNPK (heterogeneous nuclear ribonucleoprotein K)
- RPS15 (ribosomal protein S15)
- RPL5 (ribosomal protein L5)
- TUBA1B (tubulin alpha 1b)
- RECQL (RecQ like helicase)
- CLTC (clathrin heavy chain)
- RPL32 (ribosomal protein L32)
- HSPH1 (heat shock protein family H (Hsp110) member 1)
- STAT1 (signal transducer and activator of transcription 1)
- HLA-B (major histocompatibility complex, class I, B)
- NUCKS1 (nuclear casein kinase and cyclin dependent kinase substrate 1)
- MYL12B (myosin light chain 12B)
- TAX1BP1 (Tax1 binding protein 1)
- CDC50A (cell division cycle 50 P4-ATPase accessory subunit A)
- CCT3 (chaperonin containing TCP1 subunit 3)
- LRPPRC (leucine rich pentatricopeptide repeat containing)
- HSPA8 (heat shock protein family A (Hsp70) member 8)
- RICTOR (RPTOR independent companion of MTOR complex 2)
- PTGES3 (prostaglandin E synthase 3)
- STK4 (serine/threonine kinase 4)
- ARID1B (AT-rich interaction domain 1B)
- TWF1 (twinfilin actin binding protein 1)
- PARP14 (poly(ADP-ribose) polymerase family member 14)
- RPS19 (ribosomal protein S19)
- KTN1 (kinectin 1)
- RPL6 (ribosomal protein L6)
- CCDC91 (coiled-coil domain containing 91)
- C6orf62 (chromosome 6 open reading frame 62)
- RSL24D1 (ribosomal L24 domain containing 1)
- ELL2 (elongation factor for RNA polymerase II 2)
- RPL23 (ribosomal protein L23)
- ACTR2 (actin related protein 2)
- PTP4A1 (protein tyrosine phosphatase 4A1)
- GOLT1B (golgi transport 1B)
- MYL12A (myosin light chain 12A)
- PCDH7 (protocadherin 7)
- PKM (pyruvate kinase M1/2)
- TRIP12 (thyroid hormone receptor interactor 12)
- RSRP1 (arginine and serine rich protein 1)
- RPS27 (ribosomal protein S27)
- JAK1 (Janus kinase 1)
- MTERF1 (mitochondrial transcription termination factor 1)
- IL6ST (interleukin 6 cytokine family signal transducer)
- RPS6 (ribosomal protein S6)
- BSG (basigin (Ok blood group))
- PDIA4 (protein disulfide isomerase family A member 4)
- MAP3K2 (mitogen-activated protein kinase kinase kinase 2)
